CRCGN016_MCF10A.WT.HP_24H:L03
Homo sapiens, Harmonizome dataset Carcinogenome Chemical Perturbation Carcinogenicity Signatures

sorbic-acid 11.03 um perturbation at 24 h in MCF10A.WT.HP (Carcinogenome)

Set type: small molecule perturbation
Association: gene-small molecule perturbation associations by differential expression of gene following small molecule perturbation
Measurement: gene expression by L1000 assay

Increased expression (8):
LAGE3, MAMLD1, IKBKE, DDX10, GPER1, TXLNA, TRAK2, CNPY3

Decreased expression (11):
PSMB8 GADD45B CLPX DSG2 PCNA REEP5 ANXA2 RXYLT1 VDAC1 MAP4K4 HSPD1
